CP-690334-01-4383
Homo sapiens, Harmonizome dataset CMAP Signatures of Differentially Expressed Genes for Small Molecules

Set type: small molecule perturbation
Association: gene-small molecule associations by differential expression of gene following small molecule perturbation
Measurement: gene expression by microarray

Increased expression (99):
- CDH8 (cadherin 8)
- ERBB2 (erb-b2 receptor tyrosine kinase 2)
- ARVCF (ARVCF delta catenin family member)
- BCL2L10 (BCL2 like 10)
- GFER (growth factor, augmenter of liver regeneration)
- CILP (cartilage intermediate layer protein)
- LAT2 (linker for activation of T cells family member 2)
- WNT6 (Wnt family member 6)
- TAF1 (TATA-box binding protein associated factor 1)
- HRG (histidine rich glycoprotein)
- LZTS3 (leucine zipper tumor suppressor family member 3)
- NXF2 (nuclear RNA export factor 2)
- PAX8 (paired box 8)
- TRIM36 (tripartite motif containing 36)
- TRMT44 (tRNA methyltransferase 44 homolog)
- SPTLC3 (serine palmitoyltransferase long chain base subunit 3)
- AHNAK2 (AHNAK nucleoprotein 2)
- PHF20L1 (PHD finger protein 20 like 1)
- FXYD5 (FXYD domain containing ion transport regulator 5)
- SLC11A1 (solute carrier family 11 member 1)
- KLK13 (kallikrein related peptidase 13)
- ARHGEF28 (Rho guanine nucleotide exchange factor 28)
- PCDHGA8 (protocadherin gamma subfamily A, 8)
- SLC19A3 (solute carrier family 19 member 3)
- PRAMEF10 (PRAME family member 10)
- MOB3B (MOB kinase activator 3B)
- TGFA (transforming growth factor alpha)
- DDR1-DT (DDR1 divergent transcript)
- MST1 (macrophage stimulating 1)
- LOXL3 (lysyl oxidase like 3)
- PAPPA2 (pappalysin 2)
- HSF1 (heat shock transcription factor 1)
- KRT75 (keratin 75)
- ADAM22 (ADAM metallopeptidase domain 22)
- B3GNT4 (UDP-GlcNAc:betaGal beta-1,3-N-acetylglucosaminyltransferase 4)
- ITPR1 (inositol 1,4,5-trisphosphate receptor type 1)
- VCAN (versican)
- GPLD1 (glycosylphosphatidylinositol specific phospholipase D1)
- LEPR (leptin receptor)
- VPS45 (vacuolar protein sorting 45 homolog)
- OR1E1 (olfactory receptor family 1 subfamily E member 1)
- INSR (insulin receptor)
- ICOSLG (inducible T cell costimulator ligand)
- ACACB (acetyl-CoA carboxylase beta)
- PDLIM3 (PDZ and LIM domain 3)
- MCAM (melanoma cell adhesion molecule)
- PCDHB6 (protocadherin beta 6)
- SPOCK2 (SPARC (osteonectin), cwcv and kazal like domains proteoglycan 2)
- CNN3 (calponin 3)
- IGLJ3 (immunoglobulin lambda joining 3)
- PDE4C (phosphodiesterase 4C)
- KCNN1 (potassium calcium-activated channel subfamily N member 1)
- NEFM (neurofilament medium chain)
- SYNDIG1 (synapse differentiation inducing 1)
- CAMKK2 (calcium/calmodulin dependent protein kinase kinase 2)
- SNAP25 (synaptosome associated protein 25)
- EHD2 (EH domain containing 2)
- SARM1 (sterile alpha and TIR motif containing 1)
- SCG2 (secretogranin II)
- TSC2 (TSC complex subunit 2)
- GJA4 (gap junction protein alpha 4)
- FRZB (frizzled related protein)
- MXD4 (MAX dimerization protein 4)
- IFI6 (interferon alpha inducible protein 6)
- GNG13 (G protein subunit gamma 13)
- SEC14L4 (SEC14 like lipid binding 4)
- CTNS (cystinosin, lysosomal cystine transporter)
- ZNF76 (zinc finger protein 76)
- KLHL1 (kelch like family member 1)
- CEACAM7 (CEA cell adhesion molecule 7)
- CYP26B1 (cytochrome P450 family 26 subfamily B member 1)
- ZNF446 (zinc finger protein 446)
- HFE (homeostatic iron regulator)
- PIK3IP1 (phosphoinositide-3-kinase interacting protein 1)
- PLAC4 (placenta associated 4)
- FRMD1 (FERM domain containing 1)
- MINAR1 (membrane integral NOTCH2 associated receptor 1)
- PLCD1 (phospholipase C delta 1)
- MYT1 (myelin transcription factor 1)
- RB1 (RB transcriptional corepressor 1)
- NFATC1 (nuclear factor of activated T cells 1)
- PRSS53 (serine protease 53)
- NPY4R (neuropeptide Y receptor Y4)
- FMO5 (flavin containing dimethylaniline monoxygenase 5)
- CLCA1 (chloride channel accessory 1)
- STARD8 (StAR related lipid transfer domain containing 8)
- MYL4 (myosin light chain 4)
- DEPP1 (DEPP autophagy regulator 1)
- SLC17A7 (solute carrier family 17 member 7)
- URB1 (URB1 ribosome biogenesis factor)
- MAS1 (MAS1 proto-oncogene, G protein-coupled receptor)
- THSD4 (thrombospondin type 1 domain containing 4)
- KCNK10 (potassium two pore domain channel subfamily K member 10)
- PFKFB2 (6-phosphofructo-2-kinase/fructose-2,6-biphosphatase 2)
- SPN (sialophorin)
- SPOCK3 (SPARC (osteonectin), cwcv and kazal like domains proteoglycan 3)
- APOL3 (apolipoprotein L3)
- GK (glycerol kinase)
- MATN1 (matrilin 1)

Decreased expression (97):
- A4GALT (alpha 1,4-galactosyltransferase (P1PK blood group))
- ACTL8 (actin like 8)
- ADCY7 (adenylate cyclase 7)
- ADM (adrenomedullin)
- ALOX15 (arachidonate 15-lipoxygenase)
- ARID5A (AT-rich interaction domain 5A)
- ARR3 (arrestin 3)
- ATP2A1 (ATPase sarcoplasmic/endoplasmic reticulum Ca2+ transporting 1)
- ATP8B2 (ATPase phospholipid transporting 8B2)
- BHLHE41 (basic helix-loop-helix family member e41)
- BRINP2 (BMP/retinoic acid inducible neural specific 2)
- CCDC69 (coiled-coil domain containing 69)
- CHRNB2 (cholinergic receptor nicotinic beta 2 subunit)
- CIC (capicua transcriptional repressor)
- CRBN (cereblon)
- CSF1R (colony stimulating factor 1 receptor)
- CTSF (cathepsin F)
- CYP26A1 (cytochrome P450 family 26 subfamily A member 1)
- CYP2W1 (cytochrome P450 family 2 subfamily W member 1)
- DAAM2 (dishevelled associated activator of morphogenesis 2)
- DDX51 (DEAD-box helicase 51)
- DEPDC5 (DEP domain containing 5, GATOR1 subcomplex subunit)
- DNASE1L2 (deoxyribonuclease 1 like 2)
- DRD1 (dopamine receptor D1)
- EHMT1 (euchromatic histone lysine methyltransferase 1)
- ELAPOR1 (endosome-lysosome associated apoptosis and autophagy regulator 1)
- ELP6 (elongator acetyltransferase complex subunit 6)
- ERCC2 (ERCC excision repair 2, TFIIH core complex helicase subunit)
- EXOC6B (exocyst complex component 6B)
- FGD1 (FYVE, RhoGEF and PH domain containing 1)
- FLJ22184
- FLT4 (fms related receptor tyrosine kinase 4)
- FMOD (fibromodulin)
- GAS2 (growth arrest specific 2)
- GATA4 (GATA binding protein 4)
- GFI1 (growth factor independent 1 transcriptional repressor)
- GPR157 (G protein-coupled receptor 157)
- GPRC5D (G protein-coupled receptor class C group 5 member D)
- GSTP1 (glutathione S-transferase pi 1)
- H2AC15 (H2A clustered histone 15)
- HCN4 (hyperpolarization activated cyclic nucleotide gated potassium channel 4)
- HDAC7 (histone deacetylase 7)
- HMOX1 (heme oxygenase 1)
- ICAM4 (intercellular adhesion molecule 4 (Landsteiner-Wiener blood group))
- IFNA14 (interferon alpha 14)
- IFNAR1 (interferon alpha and beta receptor subunit 1)
- IL17RA (interleukin 17 receptor A)
- INO80D (INO80 complex subunit D)
- IRF2BP1 (interferon regulatory factor 2 binding protein 1)
- JHY (junctional cadherin complex regulator)
- KIF13A (kinesin family member 13A)
- KIFC3 (kinesin family member C3)
- KRT83 (keratin 83)
- LGALS9 (galectin 9)
- LMTK1 (lemur tail kinase 1)
- LOC390998
- MADCAM1 (mucosal vascular addressin cell adhesion molecule 1)
- MAL (mal, T cell differentiation protein (MAL blood group))
- MALL (mal, T cell differentiation protein like)
- MAPK10 (mitogen-activated protein kinase 10)
- NDE1 (nudE neurodevelopment protein 1)
- NIPSNAP3B (nipsnap homolog 3B)
- OCLM
- OSMR (oncostatin M receptor)
- PADI3 (peptidyl arginine deiminase 3)
- PARD6B (par-6 family cell polarity regulator beta)
- PCDHB8 (protocadherin beta 8)
- PDPR (pyruvate dehydrogenase phosphatase regulatory subunit)
- PGGHG (protein-glucosylgalactosylhydroxylysine glucosidase)
- PHEX (phosphate regulating endopeptidase X-linked)
- PLEKHG6 (pleckstrin homology and RhoGEF domain containing G6)
- PLEKHS1 (pleckstrin homology domain containing S1)
- POM121 (POM121 transmembrane nucleoporin)
- POU3F2 (POU class 3 homeobox 2)
- REM1 (RRAD and GEM like GTPase 1)
- RGS2 (regulator of G protein signaling 2)
- RHBDD3 (rhomboid domain containing 3)
- RHBG (Rh family B glycoprotein)
- RND1 (Rho family GTPase 1)
- RNF126P1 (ring finger protein 126 pseudogene 1)
- S100A7 (S100 calcium binding protein A7)
- SAYSD1 (SAYSVFN motif domain containing 1)
- SERPINF1 (serpin family F member 1)
- SIGLEC15 (sialic acid binding Ig like lectin 15)
- SLC44A1 (solute carrier family 44 member 1)
- SLC9A5 (solute carrier family 9 member A5)
- TLR2 (toll like receptor 2)
- TM6SF1 (transmembrane 6 superfamily member 1)
- TPSG1 (tryptase gamma 1)
- TRPM2 (transient receptor potential cation channel subfamily M member 2)
- USP27X (ubiquitin specific peptidase 27 X-linked)
- VGF (VGF nerve growth factor inducible)
- ZDHHC14 (zDHHC palmitoyltransferase 14)
- ZNF204P (zinc finger protein 204, pseudogene)
- ZNF37BP (zinc finger protein 37B, pseudogene)
- ZNF480 (zinc finger protein 480)
- ZNF639 (zinc finger protein 639)
